CRCGN015_HEPG2_48H:G22
Homo sapiens, Harmonizome dataset Carcinogenome Chemical Perturbation Carcinogenicity Signatures

4,8-dihydroxy-2-quinolinecarboxylic acid 99.88 um perturbation at 48 h in HEPG2 (Carcinogenome)

Set type: small molecule perturbation
Association: gene-small molecule perturbation associations by differential expression of gene following small molecule perturbation
Measurement: gene expression by L1000 assay

Increased expression (6):
- SMARCD2 (SWI/SNF related BAF chromatin remodeling complex subunit D2)
- DYRK3 (dual specificity tyrosine phosphorylation regulated kinase 3)
- TXNL4B (thioredoxin like 4B)
- DNMT3A (DNA methyltransferase 3 alpha)
- CXCR4 (C-X-C motif chemokine receptor 4)
- SNCA (synuclein alpha)

Decreased expression (6):
- BIRC2 (baculoviral IAP repeat containing 2)
- CXADR (CXADR cell adhesion molecule)
- TM9SF2 (transmembrane 9 superfamily member 2)
- SYNGAP1 (synaptic Ras GTPase activating protein 1)
- MRPL33 (mitochondrial ribosomal protein L33)
- RAI14 (retinoic acid induced 14)
